Organism: Homo sapiens
Source: CM4AI KOLF21J CRISPRi Gene Perturbation Atlas, Harmonizome

Up-regulated genes (194):
ABHD12, ACE2, ACER1, ACSS1, ADAM2, ADARB1, ADCK2, AGA, AP1M1, AP3S2, ATP13A5, ATP2B3, AURKA, AVPR1A, BANF2, BATF, BEST3, BTBD16, C13orf46, C19orf67, C1orf87, C2CD2L, C3orf80, CALHM3, CALR3,
CCNA1, CD209, CD300LG, CD4, CD48, CEP350, CFAP206, CFAP53, CFAP97D2, CHAT, CHRDL1, CIMAP1D, CLEC4E, CLIP4, CMTM5, CST5, CYP2D6, DDX47, DEFB131A, DERPC, DMBT1, DMP1, DNAJC5B, DPM1, DPRX,
EEFSEC, EIF4E1B, ELOVL3, EMP1, ERAP2, EZHIP, FAM107A, FAM135B, FAM156B, FAM81B, FAM9B, FAM9C, FBXO40, FGFBP1, FRK, FXYD2, GALNTL5, GDA, GDF7, GGTA1, GK3, GNA15, GOLGA1, GOLGA8Q, GOLGA8R,
GPR75, GRP, GUCA1C, H2BC3, HAPLN2, HCLS1, HPN, IL33, IL40, IL4R, IL5, IRX1, IZUMO4, KCNJ5, KHDC4, KIAA1755, KIF12, KLRC1, KLRF1, KRT86, LILRB4, LIMA1, LOC124902436, LOC124906892, LOC128125816,
LRP4, LRRC66, LTB4R2, LY6K, LYVE1, MAB21L1, MAP1LC3C, MBOAT4, METTL14, MMP20, MRPS9, MS4A3, MYADML2, MYF6, MYO10, MYOM2, NECTIN4, NLRP5, NOC3L, NR3C1, NRBP1, NTN5, NYAP2, OPRK1, OR1L8,
OR2A7, OR52E5, OR56B2, OTOA, OTOP2, OXGR1, P2RY2, P2RY6, PCDHA2, PCDHB6, PDK4, PECAM1, PIP, PIP5K1C, PLCZ1, POU3F2, PPTC7, PRICKLE4, PRR18, PTPN1, PTPRR, RAB11FIP4, RBM10, RGPD8, RIBC1,
RNASE1, RNF39, RS1, RYR2, SEC14L4, SH3PXD2A, SIX3, SLC22A8, SLC30A2, SMIM22, SMN2, SNW1, SOX18, SPATA31F3, SPINT4, SRSF6, SSR3, STARD6, TAF1A, TAS2R43, TGFBRAP1, TLE6, TLR4, TMCO2, TMEM217,
TMEM45B, TNFRSF6B, TPH1, TPSD1, TRAF1, TRAF3IP2, TSKS, TSPAN32, TTC24, UGT2B4, UNC13C, USP26, WTAP, ZNF132, ZNF33B, ZNF571, ZNF593OS, ZNF648, ZNF843

Silenced gene: CDKN2D
